BRD-A17718497_-666_HEPG2_6.0_h_10.0_um
Homo sapiens, Harmonizome dataset LINCS L1000 CMAP Signatures of Differentially Expressed Genes for Small Molecules

Set type: small molecule perturbation
Association: gene-small molecule associations by differential expression of gene following small molecule perturbation
Measurement: gene expression by L1000 assay

Increased expression (28):
- FUT1 (fucosyltransferase 1 (H blood group))
- SQSTM1 (sequestosome 1)
- SHTN1 (shootin 1)
- EGR1 (early growth response 1)
- AKR1B10 (aldo-keto reductase family 1 member B10)
- MAFF (MAF bZIP transcription factor F)
- H1-0 (H1.0 linker histone)
- CHI3L1 (chitinase 3 like 1)
- PDGFA (platelet derived growth factor subunit A)
- KRT18 (keratin 18)
- SDC4 (syndecan 4)
- IER3 (immediate early response 3)
- ALDH1A3 (aldehyde dehydrogenase 1 family member A3)
- FOSL1 (FOS like 1, AP-1 transcription factor subunit)
- SERPINE1 (serpin family E member 1)
- DICER1 (dicer 1, ribonuclease III)
- TACSTD2 (tumor associated calcium signal transducer 2)
- CDKN1B (cyclin dependent kinase inhibitor 1B)
- SAT1 (spermidine/spermine N1-acetyltransferase 1)
- FNDC3B (fibronectin type III domain containing 3B)
- ATF3 (activating transcription factor 3)
- CHIC2 (cysteine rich hydrophobic domain 2)
- RHOB (ras homolog family member B)
- ZFP36 (ZFP36 zinc finger CCCH-type)
- FRMD4B (FERM domain containing 4B)
- WSB1 (WD repeat and SOCS box containing 1)
- CD9 (CD9 molecule)
- CAPN2 (calpain 2)

Decreased expression (34):
TFF1, DMD, CDKN2A, TM9SF2, 1060P11.3, IGKV1-5, PXMP2, CYP1B1, PDZK1, CLGN, CIAPIN1, KIF14, HSPH1, HSPA8, CRYAB, DCN, HSPA1A, ADH1B, TPBG, RPS11, APOD, BASP1, L1CAM, PPM1H, ATF5,
CXCL12, SESN1, CDC20, RBKS, PTP4A2, HOXC6, CCNF, FZD2, ABCA8
